Gene list: ATG5
Species: Homo sapiens
Database: Harmonizome dataset LINCS L1000 CMAP CRISPR Knockout Consensus Signatures
Description: autophagy related 5.  (NCBI Entrez Gene Database, 9474)
Link: https://ncbi.nlm.nih.gov/gene/9474
Set type: gene perturbation
Association: gene-gene associations by differential expression of gene A following perturbation of gene B
Measurement: gene expression by L1000 assay

Increased expression (250):
BMP4 TFF3 HS2ST1 CXCL14 LSM5 ARHGAP29 LOXL1 TMT1A HOXC6 FCGBP SLC38A1 CASP7 HERPUD1 TNC ZBTB18 TIMM22 CALML4 NAT1 SLC39A6 ACSL5 CXADR FBXO11 ANKRD10 REG1A KRT20
E2F2 SERPINF1 TARDBP SPINK1 DCK GOLGA8A FOXF1 RABGGTB RUBCNL MUC2 MEN1 SPRY1 OLFM1 SLC20A1 NR2F1 HOXB6 PLA2G2A SPRED2 RAD51AP1 YEATS4 SSBP2 SLC3A1 CDC7 SCAF4 SPRY2
MEP1A TCERG1 ABCC3 APOB MTA1 ASPH IMPA1 BCHE FASN DKFZP586I1420 VIL1 NCAPG CDKN2C SPINK4 CLEC2B ABCD3 NECTIN3 MRPS30 CCNA2 CILP CCL19 CNR1 SCD CRY1 LUC7L3
HHEX PLOD2 ACYP1 SKP2 PTP4A2 GNG12 SPC25 INSIG1 MAD2L1 CNN3 PMP22 VAMP1 LYZ CLGN RPA3 DDX39A REG1B SLC75A1 MACROH2A1 SLC35D1 DHFR FBN2 AGPAT5 UGT2A3 PPP1R2
RGS13 POSTN HNRNPA1 LGR5 CLCA1 DNMT1 RSRP1 REV1 PRKAR2B KIF23 KHDRBS3 LGALS4 DSCC1 DDAH1 SMPDL3A GABRE TMEM158 LRIG1 DGKD FADS3 SI COL15A1 SNRPA1 AGAP1 CCNL2
APOA2 ITPRID2 NNT PAXIP1 CPM SELENOF TMSB15A PLEKHF2 DEFA5 RP2 YTHDC2 TAF5 FANCI ENY2 FASTKD3 PRSS12 NPM3 FUBP1 PDZK1 SRRM2 ITGB3BP FBXO5 SEPTIN10 PSMC3IP UAP1
THBS4 SRSF10 IQGAP2 TSPO RAP1GAP PKP2 ARGLU1 FBXL14 PCP4 NETO2 SCG5 PEG10 SNRNP70 TMED5 PNN TMX1 SREK1 ZDHHC6 SYBU SCGB1D2 KDM5D REG3A CTBP1 CRYZ TMEM14A
IRX5 TNFRSF25 ISL1 PRKD3 HOXB7 PAX5 ATP2A3 APOA1 PCNX4 GTSE1 DDX3Y EZH2 TSPAN12 HNRNPA2B1 GNA11 KIF20A SERPINE2 TPD52 PLAT LRRC40 IPO9 PHIP FABP1 KIF14 SHOX2
EMP3 PAQR3 RASGRP2 PRP4K FADS1 PCLAF KCNE4 COX6C PANX1 EIF1AY PSPH MATN2 TSHR PROM1 PGRMC1 ZBTB35 THAP12 C4BPB VRK1 SPRY4 WSB1 E2F8 CD164 POLR3G WASF1
ADCY1 CRLF1 MAMLD1 HOXC10 ABLIM1 AKAP8 LMNB1 MRPL13 RECQL PLK4 APOD L1CAM NUP160 TIPIN NTS DBF4 LIMA1 HNRNPM RUNX1T1 ATP1A1 SRSF6 CALCA CCDC86 SAFB2 ATP2B1

Decreased expression (250):
S100A8, S100A9, TACSTD2, FIS1, ID4, SLPI, LCN2, TARP, PLBD1, IFITM1, PLK1, TGM2, GPRC5A, CSGALNACT1, LTF, FXYD3, HK1, XPO7, KRT7, LAMP3, S100A12, EIF5A, NCF2, ACP5, HOPX,
S100P, IL1RN, CTSS, MNDA, SIRT3, DEFB1, CYP4B1, NEBL, HBD, KRT17, LAMC2, TADA2A, GIMAP4, CSTA, LYPD3, SRGN, DCN, CD93, SCEL, MMP7, DLK1, RNF167, BAMBI, ADAMTS1, FXYD5,
FCN1, MXRA7, KRT14, EGR2, CYBB, IRF6, GPNMB, MYH10, KRT6A, PADI2, FOLR1, GNAS, CLDN10, IFI30, TNFSF10, GABARAPL1, OXTR, KYNU, GPI, AKAP12, IFITM2, SLC6A14, C5AR1, TPD52L1, DSP,
NIBAN1, COG7, FEZ1, NCALD, LAPTM5, CLIC3, ELF3, ALAS2, SORBS2, NBR1, SPRR3, LPAR6, PERP, SPRR1B, SLAMF7, STOM, ETHE1, CARMIL1, SELL, ZNF185, EPB42, RRAS, PGD, GJA1, ZBED2,
PDZK1IP1, THBS2, SEMA3C, DNAJA3, C1QA, RNASET2, TNS1, FLRT3, OAS2, GPR137B, TNFAIP2, ALDH3B1, STYXL1, FOSB, CD53, NKG7, ANXA6, KCNN4, IL2RB, CSTB, APOL1, TM4SF1, LDB2, KLK10, ZNF652,
IFI27, CD8A, ALOX5AP, IL32, ADO, IFITM3, AUTS2, PHLDA3, VCAN, CLC, GYPC, LTA4H, BPGM, FCGR3B, PRKCH, EHF, SLC4A1, TNFRSF12A, AHSP, OPTN, SIK1, ELF5, ITGAM, KRT5, CST7,
VGLL4, GIMAP6, CLDN7, ZNHIT1, MME, MOXD1, SPON1, NRN1, IL1B, TRIP6, AQP3, CX3CR1, DNAJB1, AVPI1, INTS6, ARHGEF5, AKT3, KRT16, PNMA8A, QPRT, GRN, UBFD1, SPOCK2, HBB, KRT13,
SPINT2, GALNT3, MSMB, GPR171, LSP1, CFI, LYPD1, TP53I3, FCN3, PPP1R3C, VAMP8, CXCL13, ITGB2, IFIT3, TBX2, ADAT1, WIPI1, MPHOSPH8, PIM1, CD59, TUBA4A, PNRC1, HSP90B2P, GUCY1A1, CD14,
RHOD, IVNS1ABP, TPM4, IDH2, TRAF3IP2, CCN5, SRC, RNASE6, IL2RG, HDLBP, EPCAM, ATF3, TRIM38, MSRB1, BCAS3, STK38L, SOCS2, BTN3A3, BID, AP1S1, SFTPA2, PDAP1, GSTP1, SYNGR3, FPR1,
IRF1, BCL2A1, UGP2, CSF1R, PARD3, PI3, ABHD4, TRIM29, PEG3, STAT4, GZMK, DKK3, SNX11, SERPINA3, ACP3, ULK2, S100A11, EGFL6, POLDIP2, S100A7, RCAN1, PTGIS, ADRB2, HMBS, SFN
